Organism: Homo sapiens
Source: Harmonizome dataset CMAP Signatures of Differentially Expressed Genes for Small Molecules
Set type: small molecule perturbation
Association: gene-small molecule associations by differential expression of gene following small molecule perturbation
Measurement: gene expression by microarray

Increased expression (100):
ABCA2 ACAA2 ACTN2 ADK AHNAK ANKRD12 ASAP1 ATP11B ATP8B1 ATP9B AZI2 BBX BCLAF1 BSDC1 CAPG CBL CCDC25 CDKN2C CRCP DGCR8 DTWD1 EIF1 EIF1AX EPHB6 EPM2AIP1
FAM3C FBXO5 FNBP1 FNTB G3BP1 GNG10 GNS GRIK5 GRK5 HIVEP3 IRF2 ITM2B KCNS1 LENEP LIN7C LZTS3 MAST2 MGAM MNS1 MR1 MRE11 MTMR12 MYL10 NADK NHLRC2
NIP7 NOP16 NRP2 NXPH3 PAPPA2 PARVA PAX1 PDCL PGRMC2 PIGV PLAGL1 PMS2P3 PPFIA1 PPM1B PPP1CB PTGDS RABGAP1L RARA RB1CC1 RBMS1 RCBTB1 RNF170 RP2 RPL23AP32 RPS11
SIGLEC15 SIRPA SKIC3 SLC11A1 SLC27A5 SLC35C1 SMC5 SND1-IT1 SOD2 SON STN1 SYNGR1 TFG TOPORS TPRA1 UBQLN4 UBR5 USF2 VAMP1 YIPF4 ZC3H13 ZC3H7B ZFAND1 ZMYM2 ZNF43

Decreased expression (99):
- AATF (apoptosis antagonizing transcription factor)
- ACOT9 (acyl-CoA thioesterase 9)
- ADRB2 (adrenoceptor beta 2)
- ANAPC2 (anaphase promoting complex subunit 2)
- APH1A (aph-1A gamma-secretase subunit)
- APOC2 (apolipoprotein C2)
- ASB13 (ankyrin repeat and SOCS box containing 13)
- ASCC2 (activating signal cointegrator 1 complex subunit 2)
- ATXN2 (ataxin 2)
- AURKAIP1 (aurora kinase A interacting protein 1)
- BATF (basic leucine zipper ATF-like transcription factor)
- BPI (bactericidal permeability increasing protein)
- C1orf54 (chromosome 1 open reading frame 54)
- C2CD2 (C2 calcium dependent domain containing 2)
- CACNA2D3 (calcium voltage-gated channel auxiliary subunit alpha2delta 3)
- CCDC86 (coiled-coil domain containing 86)
- CD151 (CD151 molecule (Raph blood group))
- CEP85 (centrosomal protein 85)
- CHMP1A (charged multivesicular body protein 1A)
- CLDN15 (claudin 15)
- CLPB (ClpB family mitochondrial disaggregase)
- CMTR1 (cap methyltransferase 1)
- CNR2 (cannabinoid receptor 2)
- CPNE1 (copine 1)
- DDX31 (DEAD-box helicase 31)
- DDX41 (DEAD-box helicase 41)
- DGCR11 (DiGeorge syndrome critical region gene 11)
- DOK3 (docking protein 3)
- DUSP5 (dual specificity phosphatase 5)
- EGLN2 (egl-9 family hypoxia inducible factor 2)
- ERF (ETS2 repressor factor)
- FBXO46 (F-box protein 46)
- FIBP (FGF1 intracellular binding protein)
- FOSL1 (FOS like 1, AP-1 transcription factor subunit)
- FPGS (folylpolyglutamate synthase)
- GALNS (galactosamine (N-acetyl)-6-sulfatase)
- GLB1L2 (galactosidase beta 1 like 2)
- GMCL1 (germ cell-less 1, spermatogenesis associated)
- GMEB1 (glucocorticoid modulatory element binding protein 1)
- GP1BA (glycoprotein Ib platelet subunit alpha)
- HRAS (HRas proto-oncogene, GTPase)
- IGLL3P (immunoglobulin lambda like polypeptide 3, pseudogene)
- INTS12 (integrator complex subunit 12)
- IRF2BP1 (interferon regulatory factor 2 binding protein 1)
- IRF9 (interferon regulatory factor 9)
- JMJD4 (jumonji domain containing 4)
- KCTD15 (potassium channel tetramerization domain containing 15)
- KIZ (kizuna centrosomal protein)
- LGALS9 (galectin 9)
- LIMA1 (LIM domain and actin binding 1)
- LRRK1 (leucine rich repeat kinase 1)
- MACROD1 (mono-ADP ribosylhydrolase 1)
- MAN1C1 (mannosidase alpha class 1C member 1)
- MATK (megakaryocyte-associated tyrosine kinase)
- MECR (mitochondrial trans-2-enoyl-CoA reductase)
- MED24 (mediator complex subunit 24)
- MFSD12 (major facilitator superfamily domain containing 12)
- MTHFS (methenyltetrahydrofolate synthetase)
- MXRA8 (matrix remodeling associated 8)
- NABP2 (nucleic acid binding protein 2)
- NDST2 (N-deacetylase and N-sulfotransferase 2)
- NPPA (natriuretic peptide A)
- NSMF (NMDA receptor synaptonuclear signaling and neuronal migration factor)
- NUP42 (nucleoporin 42)
- OR7E156P (olfactory receptor family 7 subfamily E member 156 pseudogene)
- P2RY6 (pyrimidinergic receptor P2Y6)
- PGAM1 (phosphoglycerate mutase 1)
- PIH1D1 (PIH1 domain containing 1)
- PISD (phosphatidylserine decarboxylase)
- PLEKHO1 (pleckstrin homology domain containing O1)
- POLE (DNA polymerase epsilon, catalytic subunit)
- PPP6R3 (protein phosphatase 6 regulatory subunit 3)
- PWP2 (PWP2 small subunit processome component)
- RARS1 (arginyl-tRNA synthetase 1)
- RIC8A (RIC8 guanine nucleotide exchange factor A)
- RNF115 (ring finger protein 115)
- RRP9 (ribosomal RNA processing 9, U3 small nucleolar RNA binding protein)
- SLC1A5 (solute carrier family 1 member 5)
- SLC4A2 (solute carrier family 4 member 2)
- SMYD5 (SMYD family member 5)
- SRP19 (signal recognition particle 19)
- SSNA1 (SS nuclear autoantigen 1)
- STAC (SH3 and cysteine rich domain)
- STT3A (STT3 oligosaccharyltransferase complex catalytic subunit A)
- TARBP1 (tRNA guanosine 2 -O-methyltransferase TARBP1)
- TBC1D31 (TBC1 domain family member 31)
- TERT (telomerase reverse transcriptase)
- TMEM184B (transmembrane protein 184B)
- TRAC (T cell receptor alpha constant)
- TYW2 (tRNA wybutosine-synthesizing protein 2)
- UBA5 (ubiquitin like modifier activating enzyme 5)
- UBE2O (ubiquitin conjugating enzyme E2 O)
- UNC13B (unc-13 homolog B)
- WDR45 (WD repeat domain 45)
- XPA (XPA, DNA damage recognition and repair factor)
- ZBED1 (zinc finger BED-type containing 1)
- ZC3H12A (zinc finger CCCH-type containing 12A)
- ZDHHC7 (zDHHC palmitoyltransferase 7)
- ZFP36 (ZFP36 zinc finger CCCH-type)

Set: trimethobenzamide-2002
